Gene list: Rimonabant (Hydrochloride)_CHP-212
Species: Homo sapiens
Database: Harmonizome dataset Tahoe Therapeutics Tahoe 100M Perturbation Atlas
Description: Rimonabant (Hydrochloride) perturbation in CHP-212 cell line (Tahoe Therapeutics)
Set type: drug perturbation
Association: gene-drug perturbation associations by differential expression of gene following drug perturbation
Measurement: gene expression by RNA-seq

Increased expression (100):
- LPIN1 (lipin 1)
- PTMA (prothymosin alpha)
- HSP90AB1 (heat shock protein 90 alpha family class B member 1)
- HELZ (helicase with zinc finger)
- ACSL3 (acyl-CoA synthetase long chain family member 3)
- UBR5 (ubiquitin protein ligase E3 component n-recognin 5)
- NPM1 (nucleophosmin 1)
- DSCAM (DS cell adhesion molecule)
- GBE1 (1,4-alpha-glucan branching enzyme 1)
- OGA (O-GlcNAcase)
- HNRNPA2B1 (heterogeneous nuclear ribonucleoprotein A2/B1)
- TOP2A (DNA topoisomerase II alpha)
- HSP90AA1 (heat shock protein 90 alpha family class A member 1)
- HMGB2 (high mobility group box 2)
- ENAH (ENAH actin regulator)
- PRRC2C (proline rich coiled-coil 2C)
- AHNAK (AHNAK nucleoprotein)
- SET (SET nuclear proto-oncogene)
- HNRNPA3 (heterogeneous nuclear ribonucleoprotein A3)
- EIF3A (eukaryotic translation initiation factor 3 subunit A)
- LUC7L3 (LUC7 like 3 pre-mRNA splicing factor)
- NAP1L1 (nucleosome assembly protein 1 like 1)
- DNAJC5 (DnaJ heat shock protein family (Hsp40) member C5)
- SPAG9 (sperm associated antigen 9)
- MYH9 (myosin heavy chain 9)
- HNRNPA1 (heterogeneous nuclear ribonucleoprotein A1)
- HNRNPU (heterogeneous nuclear ribonucleoprotein U)
- RNF145 (ring finger protein 145)
- RPL4 (ribosomal protein L4)
- TRIO (trio Rho guanine nucleotide exchange factor)
- WAC (WW domain containing adaptor with coiled-coil)
- NUCKS1 (nuclear casein kinase and cyclin dependent kinase substrate 1)
- CSDE1 (cold shock domain containing E1)
- MLLT10 (MLLT10 histone lysine methyltransferase DOT1L cofactor)
- FAM13A (family with sequence similarity 13 member A)
- DHX9 (DExH-box helicase 9)
- APP (amyloid beta precursor protein)
- PCBP2 (poly(rC) binding protein 2)
- KDM3A (lysine demethylase 3A)
- SMAD3 (SMAD family member 3)
- VEGFA (vascular endothelial growth factor A)
- ZFAND3 (zinc finger AN1-type containing 3)
- PTK2 (protein tyrosine kinase 2)
- EEF1A1 (eukaryotic translation elongation factor 1 alpha 1)
- SEPTIN9 (septin 9)
- CCNY (cyclin Y)
- TPR (translocated promoter region, nuclear basket protein)
- RPL37A (ribosomal protein L37a)
- PPP6R3 (protein phosphatase 6 regulatory subunit 3)
- XPO1 (exportin 1)
- DDX42 (DEAD-box helicase 42)
- COPA (coat protein complex I subunit alpha)
- CKAP5 (cytoskeleton associated protein 5)
- EIF4B (eukaryotic translation initiation factor 4B)
- HNRNPH1 (heterogeneous nuclear ribonucleoprotein H1)
- PPP2R2A (protein phosphatase 2 regulatory subunit Balpha)
- ASCC3 (activating signal cointegrator 1 complex subunit 3)
- HIVEP2 (HIVEP zinc finger 2)
- SOS1 (SOS Ras/Rac guanine nucleotide exchange factor 1)
- CASC3 (CASC3 exon junction complex subunit)
- TNKS (tankyrase)
- HSPA8 (heat shock protein family A (Hsp70) member 8)
- TENT2 (terminal nucleotidyltransferase 2)
- DST (dystonin)
- ARRDC3 (arrestin domain containing 3)
- NCKAP1 (NCK associated protein 1)
- PICALM (phosphatidylinositol binding clathrin assembly protein)
- COL3A1 (collagen type III alpha 1 chain)
- SMARCC1 (SWI/SNF related BAF chromatin remodeling complex subunit C1)
- FXR1 (FMR1 autosomal homolog 1)
- SBF2 (SET binding factor 2)
- HNRNPM (heterogeneous nuclear ribonucleoprotein M)
- MSI2 (musashi RNA binding protein 2)
- ANXA2 (annexin A2)
- TCERG1 (transcription elongation regulator 1)
- MYL6 (myosin light chain 6)
- MAP3K1 (mitogen-activated protein kinase kinase kinase 1)
- PRPF40A (pre-mRNA processing factor 40A)
- TOP1 (DNA topoisomerase I)
- NAMPT (nicotinamide phosphoribosyltransferase)
- MATR3 (matrin 3)
- HIF1A (hypoxia inducible factor 1 subunit alpha)
- SPTBN1 (spectrin beta, non-erythrocytic 1)
- AKT3 (AKT serine/threonine kinase 3)
- ELP2 (elongator acetyltransferase complex subunit 2)
- USP3 (ubiquitin specific peptidase 3)
- ARID4B (AT-rich interaction domain 4B)
- ZNF292 (zinc finger protein 292)
- ZMYM2 (zinc finger MYM-type containing 2)
- PKM (pyruvate kinase M1/2)
- FNDC3B (fibronectin type III domain containing 3B)
- POLR2B (RNA polymerase II subunit B)
- ADAM9 (ADAM metallopeptidase domain 9)
- MKLN1 (muskelin 1)
- RPS12 (ribosomal protein S12)
- ANKRD11 (ankyrin repeat domain 11)
- YEATS2 (YEATS domain containing 2)
- TNRC6A (trinucleotide repeat containing adaptor 6A)
- MORF4L1 (mortality factor 4 like 1)
- SRPK2 (SRSF protein kinase 2)

Decreased expression (100):
- IGF2 (insulin like growth factor 2)
- GAPDH (glyceraldehyde-3-phosphate dehydrogenase)
- VCL (vinculin)
- FMN1 (formin 1)
- SYT1 (synaptotagmin 1)
- EGR1 (early growth response 1)
- TLE4 (TLE family member 4, transcriptional corepressor)
- LINGO2 (leucine rich repeat and Ig domain containing 2)
- PDE3A (phosphodiesterase 3A)
- LGR5 (leucine rich repeat containing G protein-coupled receptor 5)
- ZSWIM6 (zinc finger SWIM-type containing 6)
- TIMP2 (TIMP metallopeptidase inhibitor 2)
- FTH1 (ferritin heavy chain 1)
- GLCCI1 (glucocorticoid induced 1)
- TPST1 (tyrosylprotein sulfotransferase 1)
- AKAP12 (A-kinase anchoring protein 12)
- PHLDA1 (pleckstrin homology like domain family A member 1)
- SIK2 (salt inducible kinase 2)
- RAB7A (RAB7A, member RAS oncogene family)
- RPL35A (ribosomal protein L35a)
- BPTF (bromodomain PHD finger transcription factor)
- LRFN5 (leucine rich repeat and fibronectin type III domain containing 5)
- FNDC3A (fibronectin type III domain containing 3A)
- LOC112694756 (uncharaterized LOC112694756)
- NDRG1 (N-myc downstream regulated 1)
- FRMD4A (FERM domain containing 4A)
- ZFP36L1 (ZFP36 like 1 zinc finger CCCH-type)
- FKBP10 (FKBP prolyl isomerase 10)
- ZNF804A (zinc finger protein 804A)
- DDX1 (DEAD-box helicase 1)
- ADAMTS1 (ADAM metallopeptidase with thrombospondin type 1 motif 1)
- RARA (retinoic acid receptor alpha)
- MBD5 (methyl-CpG binding domain protein 5)
- MYO1E (myosin IE)
- PTPRK (protein tyrosine phosphatase receptor type K)
- PPM1D (protein phosphatase, Mg2+/Mn2+ dependent 1D)
- THSD4 (thrombospondin type 1 domain containing 4)
- RABGEF1 (RAB guanine nucleotide exchange factor 1)
- ARF1 (ARF GTPase 1)
- PDIA3 (protein disulfide isomerase family A member 3)
- ZBTB20 (zinc finger and BTB domain containing 20)
- SP100 (SP100 nuclear body protein)
- CD55 (CD55 molecule (Cromer blood group))
- TIMP3 (TIMP metallopeptidase inhibitor 3)
- ARIH1 (ariadne RBR E3 ubiquitin protein ligase 1)
- RBMS3 (RNA binding motif single stranded interacting protein 3)
- EIF1 (eukaryotic translation initiation factor 1)
- TMSB10 (thymosin beta 10)
- COL4A5 (collagen type IV alpha 5 chain)
- SLITRK6 (SLIT and NTRK like family member 6)
- CHD9 (chromodomain helicase DNA binding protein 9)
- ARID5B (AT-rich interaction domain 5B)
- NRG1 (neuregulin 1)
- BCAS3 (BCAS3 microtubule associated cell migration factor)
- SLIT2 (slit guidance ligand 2)
- PTPRD (protein tyrosine phosphatase receptor type D)
- STC1 (stanniocalcin 1)
- LGALS3BP (galectin 3 binding protein)
- PABPC1 (poly(A) binding protein cytoplasmic 1)
- STK38L (serine/threonine kinase 38 like)
- APPBP2 (amyloid beta precursor protein binding protein 2)
- TAS2R14 (taste 2 receptor member 14)
- RBPJ (recombination signal binding protein for immunoglobulin kappa J region)
- PACS1 (phosphofurin acidic cluster sorting protein 1)
- RIGI (RNA sensor RIG-I)
- TOB1 (transducer of ERBB2, 1)
- POLR2A (RNA polymerase II subunit A)
- EXT1 (exostosin glycosyltransferase 1)
- GREM2 (gremlin 2, DAN family BMP antagonist)
- P4HB (prolyl 4-hydroxylase subunit beta)
- PDE10A (phosphodiesterase 10A)
- NPAS2 (neuronal PAS domain protein 2)
- VIM (vimentin)
- CPED1 (cadherin like and PC-esterase domain containing 1)
- ARHGAP24 (Rho GTPase activating protein 24)
- NCOA7 (nuclear receptor coactivator 7)
- FERMT2 (FERM domain containing kindlin 2)
- BICD1 (BICD cargo adaptor 1)
- ADAMTS9 (ADAM metallopeptidase with thrombospondin type 1 motif 9)
- HDX (highly divergent homeobox)
- LIMA1 (LIM domain and actin binding 1)
- IGFBP3 (insulin like growth factor binding protein 3)
- PLEKHA5 (pleckstrin homology domain containing A5)
- FTL (ferritin light chain)
- RPL28 (ribosomal protein L28)
- LRCH3 (leucine rich repeats and calponin homology domain containing 3)
- IFI16 (interferon gamma inducible protein 16)
- PCDH10 (protocadherin 10)
- TRIB2 (tribbles pseudokinase 2)
- CEP350 (centrosomal protein 350)
- BAZ2B (bromodomain adjacent to zinc finger domain 2B)
- ANK3 (ankyrin 3)
- TPM1 (tropomyosin 1)
- SLC38A2 (solute carrier family 38 member 2)
- MED13 (mediator complex subunit 13)
- NFKBIZ (NFKB inhibitor zeta)
- BLZF1 (basic leucine zipper nuclear factor 1)
- NALF1 (NALCN channel auxiliary factor 1)
- GNAS (GNAS complex locus)
- STXBP5 (syntaxin binding protein 5)
